Gene list: AD-11-HV98_10uM
Species: Homo sapiens
Database: Harmonizome dataset NIBR DRUG-seq U2OS MoA Box Gene Expression Profiles
Description: Dose=10uM, Balicatib, Cathepsin K Inhibitors targeting CTSK (Novartis, 10201696)
Link: https://pubchem.ncbi.nlm.nih.gov/compound/10201696
Set type: drug perturbation
Association: gene-drug perturbation associations by differential expression of gene following drug perturbation
Measurement: gene expression by RNA-seq

Increased expression (1):
SH2D4B

Decreased expression (19):
- RETREG3 (reticulophagy regulator family member 3)
- VSIG10 (V-set and immunoglobulin domain containing 10)
- FDFT1 (farnesyl-diphosphate farnesyltransferase 1)
- N4BP2L2 (NEDD4 binding protein 2 like 2)
- YBX1 (Y-box binding protein 1)
- LDB2 (LIM domain binding 2)
- CCNG2 (cyclin G2)
- HNRNPDL (heterogeneous nuclear ribonucleoprotein D like)
- REV1 (REV1 DNA directed polymerase)
- NAA20 (N-alpha-acetyltransferase 20, NatB catalytic subunit)
- TCAIM (T cell activation inhibitor, mitochondrial)
- SH3KBP1 (SH3 domain containing kinase binding protein 1)
- SEC11A (SEC11 homolog A, signal peptidase complex subunit)
- ERCC6L (ERCC excision repair 6 like DNA helicase)
- MED13 (mediator complex subunit 13)
- FYCO1 (FYVE and coiled-coil domain autophagy adaptor 1)
- PMAIP1 (phorbol-12-myristate-13-acetate-induced protein 1)
- ARHGAP17 (Rho GTPase activating protein 17)
- BNIP3L (BCL2 interacting protein 3 like)
